Organism: Homo sapiens
Source: Enrichr library LINCS L1000 Chem Pert
Set type: genes differentially expressed after treatment with a drug or compound
Resource: https://clue.io/

Up-regulated or higher (54):
ADAMTS9, ADGRE3, ALOX12, ALOX12B, AMBRA1, AMD1, ANKRD12, ANO10, APOE, ARAP3, ARHGAP26, ARL1, ASTN1, ATP6V1D, C2, CALHM2, CALU, CALY, CCL5, CDC16, CDK10, CNOT4, CTSE, CYLD, CYP4F11,
DCAKD, DHX38, DPAGT1, EED, FMO5, FOLH1, FXYD5, GABRG2, GCLC, GUCY1A2, HAL, IL1B, IL6ST, ITPR1, KHDC4, LAGE3, NR1H2, NUBP2, PPP1R13B, PTPN21, PTPRC, RAB31, SATB1, TANC2, TGFBR2,
TRAM2, ZNF821, ZNF83, ZWINT

Down-regulated or lower (21):
ABHD2, ADCK2, ATF7IP, BAD, CDT1, DAXX, DRAM1, EI24, GPATCH3, HROB, HTR3A, ITGB5, LMX1B, MFNG, MTCL1, NR4A2, OXCT1, P4HA2, PTMA, RPN1, SHTN1

Set: CPC006 VCAP 24H-inhibitor bec hydrochloride-80.0
